# Pravastatin (sodium)_AsPC-1

Organism: Homo sapiens
Source: Harmonizome dataset Tahoe Therapeutics Tahoe 100M Perturbation Atlas
Set type: drug perturbation
Association: gene-drug perturbation associations by differential expression of gene following drug perturbation
Measurement: gene expression by RNA-seq

Pravastatin (sodium) perturbation in AsPC-1 cell line (Tahoe Therapeutics)

Increased expression (100):
- AKAP12 (A-kinase anchoring protein 12)
- FLNB (filamin B)
- MBOAT2 (membrane bound glycerophospholipid O-acyltransferase 2)
- BAIAP2L1 (BAR/IMD domain containing adaptor protein 2 like 1)
- ITGB1 (integrin subunit beta 1)
- PSD3 (pleckstrin and Sec7 domain containing 3)
- SMAD3 (SMAD family member 3)
- GLS2 (glutaminase 2)
- UACA (uveal autoantigen with coiled-coil domains and ankyrin repeats)
- EFNA5 (ephrin A5)
- RPS3 (ribosomal protein S3)
- RPL37A (ribosomal protein L37a)
- SLC20A1 (solute carrier family 20 member 1)
- VIM (vimentin)
- OGA (O-GlcNAcase)
- RBM25 (RNA binding motif protein 25)
- ASPH (aspartate beta-hydroxylase)
- RPS12 (ribosomal protein S12)
- MYL6 (myosin light chain 6)
- BZW1 (basic leucine zipper and W2 domains 1)
- APLP2 (amyloid beta precursor like protein 2)
- AKAP13 (A-kinase anchoring protein 13)
- TOP1 (DNA topoisomerase I)
- B4GALT5 (beta-1,4-galactosyltransferase 5)
- EIF3A (eukaryotic translation initiation factor 3 subunit A)
- FGD4 (FYVE, RhoGEF and PH domain containing 4)
- CAPRIN2 (caprin family member 2)
- RPS8 (ribosomal protein S8)
- NCKAP1 (NCK associated protein 1)
- STK39 (serine/threonine kinase 39)
- MAP4K4 (mitogen-activated protein kinase kinase kinase kinase 4)
- MYH9 (myosin heavy chain 9)
- ANKRD10 (ankyrin repeat domain 10)
- ASAP2 (ArfGAP with SH3 domain, ankyrin repeat and PH domain 2)
- TRA2A (transformer 2 alpha homolog)
- TMEM41B (transmembrane protein 41B)
- DOCK5 (dedicator of cytokinesis 5)
- RPL26 (ribosomal protein L26)
- NAP1L1 (nucleosome assembly protein 1 like 1)
- ROCK1 (Rho associated coiled-coil containing protein kinase 1)
- ATP13A3 (ATPase 13A3)
- AHNAK (AHNAK nucleoprotein)
- ITGA2 (integrin subunit alpha 2)
- SLTM (SAFB like transcription modulator)
- LMTK2 (lemur tail kinase 2)
- HNRNPA2B1 (heterogeneous nuclear ribonucleoprotein A2/B1)
- EPCAM (epithelial cell adhesion molecule)
- THOC2 (THO complex subunit 2)
- BIRC6 (baculoviral IAP repeat containing 6)
- PTK2 (protein tyrosine kinase 2)
- RALGPS2 (Ral GEF with PH domain and SH3 binding motif 2)
- PSME4 (proteasome activator subunit 4)
- SPTBN1 (spectrin beta, non-erythrocytic 1)
- CTNNA1 (catenin alpha 1)
- PLEC (plectin)
- LUC7L3 (LUC7 like 3 pre-mRNA splicing factor)
- SREK1 (splicing regulatory glutamic acid and lysine rich protein 1)
- AFDN (afadin, adherens junction formation factor)
- YWHAG (tyrosine 3-monooxygenase/tryptophan 5-monooxygenase activation protein gamma)
- ZNF292 (zinc finger protein 292)
- DCBLD2 (discoidin, CUB and LCCL domain containing 2)
- SLMAP (sarcolemma associated protein)
- RPS2 (ribosomal protein S2)
- KMT2E (lysine methyltransferase 2E (inactive))
- SBF2 (SET binding factor 2)
- MPRIP (myosin phosphatase Rho interacting protein)
- RALB (RAS like proto-oncogene B)
- ITCH (itchy E3 ubiquitin protein ligase)
- VMP1 (vacuole membrane protein 1)
- ITGA6 (integrin subunit alpha 6)
- NCOA3 (nuclear receptor coactivator 3)
- PRRC2C (proline rich coiled-coil 2C)
- ASAP1 (ArfGAP with SH3 domain, ankyrin repeat and PH domain 1)
- CELF1 (CUGBP Elav-like family member 1)
- ATP2B4 (ATPase plasma membrane Ca2+ transporting 4)
- PTPRN2 (protein tyrosine phosphatase receptor type N2)
- KCNK1 (potassium two pore domain channel subfamily K member 1)
- SMG1 (SMG1 nonsense mediated mRNA decay associated PI3K related kinase)
- SET (SET nuclear proto-oncogene)
- OGT (O-linked N-acetylglucosamine (GlcNAc) transferase)
- CCNY (cyclin Y)
- NEK7 (NIMA related kinase 7)
- ADAM9 (ADAM metallopeptidase domain 9)
- BCAR3 (BCAR3 adaptor protein, NSP family member)
- ZEB1 (zinc finger E-box binding homeobox 1)
- HNRNPH1 (heterogeneous nuclear ribonucleoprotein H1)
- ANKRD11 (ankyrin repeat domain 11)
- RUNX1 (RUNX family transcription factor 1)
- ADAM17 (ADAM metallopeptidase domain 17)
- PUM2 (pumilio RNA binding family member 2)
- ACVR1 (activin A receptor type 1)
- SERINC1 (serine incorporator 1)
- CTNND1 (catenin delta 1)
- EIF3E (eukaryotic translation initiation factor 3 subunit E)
- PPP2R2A (protein phosphatase 2 regulatory subunit Balpha)
- SERTAD2 (SERTA domain containing 2)
- RTN4 (reticulon 4)
- HNRNPU (heterogeneous nuclear ribonucleoprotein U)
- ARGLU1 (arginine and glutamate rich 1)
- ANKRD36 (ankyrin repeat domain 36)

Decreased expression (100):
- GAPDH (glyceraldehyde-3-phosphate dehydrogenase)
- NDRG1 (N-myc downstream regulated 1)
- PABPC1 (poly(A) binding protein cytoplasmic 1)
- MUC17 (mucin 17, cell surface associated)
- IGFBP3 (insulin like growth factor binding protein 3)
- FTH1 (ferritin heavy chain 1)
- F3 (coagulation factor III, tissue factor)
- HMGA1 (high mobility group AT-hook 1)
- TXNIP (thioredoxin interacting protein)
- POTEF (POTE ankyrin domain family member F)
- UBC (ubiquitin C)
- EGR1 (early growth response 1)
- FTL (ferritin light chain)
- DSG2 (desmoglein 2)
- MXD1 (MAX dimerization protein 1)
- LOC112694756 (uncharaterized LOC112694756)
- TPT1 (tumor protein, translationally-controlled 1)
- ANXA2 (annexin A2)
- HSP90B1 (heat shock protein 90 beta family member 1)
- PHLDA1 (pleckstrin homology like domain family A member 1)
- LDHA (lactate dehydrogenase A)
- TXNRD1 (thioredoxin reductase 1)
- RABGEF1 (RAB guanine nucleotide exchange factor 1)
- S100A10 (S100 calcium binding protein A10)
- BLZF1 (basic leucine zipper nuclear factor 1)
- CD55 (CD55 molecule (Cromer blood group))
- ERO1A (endoplasmic reticulum oxidoreductase 1 alpha)
- RAB7A (RAB7A, member RAS oncogene family)
- ARPC2 (actin related protein 2/3 complex subunit 2)
- CALU (calumenin)
- TMBIM1 (transmembrane BAX inhibitor motif containing 1)
- MORF4L2 (mortality factor 4 like 2)
- ERRFI1 (ERBB receptor feedback inhibitor 1)
- SLC38A2 (solute carrier family 38 member 2)
- DHRS9 (dehydrogenase/reductase 9)
- ARF4 (ARF GTPase 4)
- VDAC1 (voltage dependent anion channel 1)
- FBXO11 (F-box protein 11)
- LY6E (lymphocyte antigen 6 family member E)
- TMSB10 (thymosin beta 10)
- UBE2H (ubiquitin conjugating enzyme E2 H)
- PPDPF (pancreatic progenitor cell differentiation and proliferation factor)
- RRBP1 (ribosome binding protein 1)
- MYO1E (myosin IE)
- P4HB (prolyl 4-hydroxylase subunit beta)
- SP100 (SP100 nuclear body protein)
- RNF213 (ring finger protein 213)
- MAP1LC3B (microtubule associated protein 1 light chain 3 beta)
- CAP1 (cyclase associated actin cytoskeleton regulatory protein 1)
- ERC2 (ELKS/RAB6-interacting/CAST family member 2)
- PGK1 (phosphoglycerate kinase 1)
- ANKHD1 (ankyrin repeat and KH domain containing 1)
- ARF1 (ARF GTPase 1)
- KLK10 (kallikrein related peptidase 10)
- TRRAP (transformation/transcription domain associated protein)
- ENO1 (enolase 1)
- PKM (pyruvate kinase M1/2)
- RIGI (RNA sensor RIG-I)
- POLR2A (RNA polymerase II subunit A)
- SEC31A (SEC31 homolog A, COPII component)
- YWHAZ (tyrosine 3-monooxygenase/tryptophan 5-monooxygenase activation protein zeta)
- TAX1BP1 (Tax1 binding protein 1)
- SH3BGRL3 (SH3 domain binding glutamate rich protein like 3)
- RPL8 (ribosomal protein L8)
- HSP90AA1 (heat shock protein 90 alpha family class A member 1)
- KRT19 (keratin 19)
- LAMA4 (laminin subunit alpha 4)
- FAM3C (FAM3 metabolism regulating signaling molecule C)
- EMP1 (epithelial membrane protein 1)
- GORASP2 (golgi reassembly stacking protein 2)
- CYB5B (cytochrome b5 type B)
- RIOK3 (RIO kinase 3)
- FOS (Fos proto-oncogene, AP-1 transcription factor subunit)
- SEC24A (SEC24 homolog A, COPII component)
- IQGAP1 (IQ motif containing GTPase activating protein 1)
- PARP14 (poly(ADP-ribose) polymerase family member 14)
- ITGB4 (integrin subunit beta 4)
- RPL35A (ribosomal protein L35a)
- IFI6 (interferon alpha inducible protein 6)
- EXT1 (exostosin glycosyltransferase 1)
- ERBIN (erbb2 interacting protein)
- ARPC3 (actin related protein 2/3 complex subunit 3)
- FUS (FUS DNA/RNA binding protein)
- ABL2 (ABL proto-oncogene 2, non-receptor tyrosine kinase)
- RBPJ (recombination signal binding protein for immunoglobulin kappa J region)
- RAB5A (RAB5A, member RAS oncogene family)
- RHOA (ras homolog family member A)
- TOB1 (transducer of ERBB2, 1)
- GFPT1 (glutamine--fructose-6-phosphate transaminase 1)
- AKAP9 (A-kinase anchoring protein 9)
- EIF1 (eukaryotic translation initiation factor 1)
- ARIH1 (ariadne RBR E3 ubiquitin protein ligase 1)
- ZSWIM6 (zinc finger SWIM-type containing 6)
- GNB1 (G protein subunit beta 1)
- IFITM1 (interferon induced transmembrane protein 1)
- FOSB (FosB proto-oncogene, AP-1 transcription factor subunit)
- LAMB3 (laminin subunit beta 3)
- CAPZA1 (capping actin protein of muscle Z-line subunit alpha 1)
- SDCBP (syndecan binding protein)
- EIF2AK2 (eukaryotic translation initiation factor 2 alpha kinase 2)
